CPC017 A549 24H-flunisolide-10.0
Homo sapiens, Enrichr library LINCS L1000 Chem Pert

Set type: genes differentially expressed after treatment with a drug or compound
Resource: https://clue.io/

Up-regulated or higher (84):
GSTZ1, SORBS3, APOBEC3A, NRF1, ZNF451, CYTH1, FZD9, ADRA2B, CCL18, GNG5, TIPARP, DNAJC6, CYP1A2, APOBEC3B, EPS15, NTRK2, SHTN1, BMP3, ATP13A1, CHCHD7, NOL3, CLDN18, ADH5, BCL6, ZNF813,
RASGRF1, MAPKBP1, AKAP13, ABHD2, HOXB9, PRCP, THRA, CD58, ARID5B, ADRA2A, IL16, PAGR1, NPRL3, NSUN5, PTGDR, ALOX5AP, B4GALT7, ARFIP1, USP14, FLNA, BACH1, CCDC59, FLT1, ELAVL4, GLI2,
CCKBR, NPHP4, CCNB2, LEPR, ATP6V1E1, PKLR, CCDC144A, SNX7, C11orf71, ATXN2L, ACOX3, BUB1, FRZB, BTBD2, CDC14A, LAP3, LGI1, AGPAT5, PLS1, ATP2B1, C14orf93, CCHCR1, PRDX1, NEDD4L, EHD2,
GYPA, CASP6, CCDC25, HS3ST3A1, TCF12, ABI2, TRIM13, DDX10, ALDOB

Down-regulated or lower (79):
- ABCA5 (ATP binding cassette subfamily A member 5)
- ABCA6 (ATP binding cassette subfamily A member 6)
- ACSF2 (acyl-CoA synthetase family member 2)
- ADCK2 (aarF domain containing kinase 2)
- ADGRE3 (adhesion G protein-coupled receptor E3)
- ADK (adenosine kinase)
- AGPAT3 (1-acylglycerol-3-phosphate O-acyltransferase 3)
- AGPAT4 (1-acylglycerol-3-phosphate O-acyltransferase 4)
- AKIRIN2-AS1
- AKR1A1 (aldo-keto reductase family 1 member A1)
- AKT1 (AKT serine/threonine kinase 1)
- ALOX12 (arachidonate 12-lipoxygenase, 12S type)
- ALOX12B (arachidonate 12-lipoxygenase, 12R type)
- APOA1 (apolipoprotein A1)
- ASB1 (ankyrin repeat and SOCS box containing 1)
- ASMTL-AS1 (ASMTL antisense RNA 1)
- ASS1 (argininosuccinate synthase 1)
- ASTN1 (astrotactin 1)
- ATP6V1D (ATPase H+ transporting V1 subunit D)
- ATXN2L (ataxin 2 like)
- C6orf62 (chromosome 6 open reading frame 62)
- CALY (calcyon neuron specific vesicular protein)
- CARMIL1 (capping protein regulator and myosin 1 linker 1)
- CASP10 (caspase 10)
- CCNF (cyclin F)
- CD8B (CD8 subunit beta)
- CDC16 (cell division cycle 16)
- CDHR1 (cadherin related family member 1)
- CDKN2D (cyclin dependent kinase inhibitor 2D)
- CHKB (choline kinase beta)
- CLN8 (CLN8 transmembrane ER and ERGIC protein)
- CLPTM1 (CLPTM1 regulator of GABA type A receptor forward trafficking)
- CMAS (cytidine monophosphate N-acetylneuraminic acid synthetase)
- CTNNA1 (catenin alpha 1)
- CYP3A43 (cytochrome P450 family 3 subfamily A member 43)
- DCAKD (dephospho-CoA kinase domain containing)
- DHDDS (dehydrodolichyl diphosphate synthase subunit)
- DNASE1L1 (deoxyribonuclease 1 like 1)
- DYRK1B (dual specificity tyrosine phosphorylation regulated kinase 1B)
- EED (embryonic ectoderm development)
- EHMT1 (euchromatic histone lysine methyltransferase 1)
- EIF4EBP1 (eukaryotic translation initiation factor 4E binding protein 1)
- FAM149B1 (family with sequence similarity 149 member B1)
- FDFT1 (farnesyl-diphosphate farnesyltransferase 1)
- FOLH1 (folate hydrolase 1)
- FUBP1 (far upstream element binding protein 1)
- GFI1B (growth factor independent 1B transcriptional repressor)
- GNPDA1 (glucosamine-6-phosphate deaminase 1)
- GOLGA2 (golgin A2)
- GPX7 (glutathione peroxidase 7)
- HAL (histidine ammonia-lyase)
- IL6ST (interleukin 6 cytokine family signal transducer)
- IPO9 (importin 9)
- KIF14 (kinesin family member 14)
- NOS3 (nitric oxide synthase 3)
- NPC1 (NPC intracellular cholesterol transporter 1)
- NPR2 (natriuretic peptide receptor 2)
- NR3C1 (nuclear receptor subfamily 3 group C member 1)
- PAFAH1B3 (platelet activating factor acetylhydrolase 1b catalytic subunit 3)
- PMAIP1 (phorbol-12-myristate-13-acetate-induced protein 1)
- PPWD1 (peptidylprolyl isomerase domain and WD repeat containing 1)
- PROS1 (protein S)
- PRR5 (proline rich 5)
- PTPRC (protein tyrosine phosphatase receptor type C)
- RAC2 (Rac family small GTPase 2)
- RALGDS (ral guanine nucleotide dissociation stimulator)
- SH3BP5 (SH3 domain binding protein 5)
- SNCA (synuclein alpha)
- SNHG20 (small nucleolar RNA host gene 20)
- STAT5B (signal transducer and activator of transcription 5B)
- TALDO1 (transaldolase 1)
- TANC2 (tetratricopeptide repeat, ankyrin repeat and coiled-coil containing 2)
- TFDP1 (transcription factor Dp-1)
- TGFBR2 (transforming growth factor beta receptor 2)
- TOP2A (DNA topoisomerase II alpha)
- TOR1A (torsin family 1 member A)
- TRAM2 (translocation associated membrane protein 2)
- UTP25 (UTP25 small subunit processome component)
- XBP1 (X-box binding protein 1)
